Set: Methyl Methanesulfonate-113 mg/kg in Water-Rat-Bone marrow-5d
Species: Rattus norvegicus
Database: Enrichr library DrugMatrix
Set type: genes differentially expressed in rat or human cells and tissues after a compound
Resource: https://ntp.niehs.nih.gov/drugmatrix/

Up-regulated or higher (305):
Abhd8 Abtb1 Acly Adora3 Adrb2 Adsl Afg3l2 Auh Akr1a1 Akt1 Alad Alas2 Anapc11 Ankmy2 Anxa1 Arf5 Arhgef3 Arrb2 Atg12 Atp5f1a Atp5f1c Atp5f1d Atp5mc1 Atp5mc3 Atp6v0b
Babam2 Bnip3l Bola1 Bpgm Btf3 Bud31 C1qa C1qb C1qbp C1qc C2 Ca2 Calm3 Cavin2 Ccl6 Ccz1 Cd1d1 Cd2bp2 Cd37 Cd74 Cdca4 Cenpt Cfl1 Chchd3 Chmp5
Ciao2a Cib1 Clec4a3 Clns1a Clta Cma1 Cmpk1 Cnot8 Cnppd1 Cops4 Cops9 Cox5a Cox7a2l Csrp1 Cstb Ctdsp1 Ctla2a Cxcl12 Dennd5a Dhrs11 Diaph1 Dnajc9 Dnase1l3 Dnpep Dusp7
Eef1b2 Ei24 Eif2s3 Eif3g Eif4g2 Emb Ewsr1 Exosc5 Exosc7 F5 Fam117a Fbl Fcgrt Fcnb Fen1 Fermt3 Fgl2 Fhl1 Fundc1 Gars1 Gbe1 Glod5 Glul Gp5 Gpcpd1
Gstp1 Gtf2h5 H2ax Haus7 Hdac1 Hmbs Hmga2 Hmgb1 Hmgn1 Hnrnpm Hp Hprt1 Hrg Hspe1 Igfbp5 Ikzf5 Il16 Inpp5b Irf7 Isca1 Itm2c Jchain Kat5 Kdelr1 Kgd4
Pnp Kmt5a Krcc1 Lamp1 Lamtor2 Laptm4b Larp4b Lcp1 Ldha Ldhal1 Lgals3 Lgals3bp Llph-ps1 LOC120101643 LOC366772 Lsm14a Lsm5 Lsp1 Ltv1 Lyl1 Maf1 Marcks Mdh2 Mfn2 Micos10
Mier1 Mif Minpp1 Mmp14 Mpst Mrpl16 Mrpl28 Mrps12 Mrps14 Mrps16 Mrps23 Mrps25 Mrps7 Mrto4 Msrb1 Mta2 Mthfd2 Mxd4 Myh9 Ncapd2 Ndufa5 Ndufb5 Ndufv2 Nek9 Nfe2
Nipsnap3a Nme2 Npc2 Npy Nudt16l1 Nup210 Nup93 Nxt1 Oas1k Orai1 Oxsr1 Pacc1 Pcbp1 Pck2 Pdlim1 Pecr Pgk1 Phb2 Plbd1 Plbd2 Plpbp Pmpca Pnpla2 Pon2 Popdc2
Prg2 Prkar2a Prkd2 Prps1 Psma4 Psma5 Psma6 Psmb10 Psmc2 Psme2 Ptdss1 Ptpa Ptpn11 Ptpn18 Ptpn6 Rab11a Rab5if Rack1 Ran Rbbp7 Rbm3 Rbpms2 Rec114 Rere Rexo2
Rfc3 Rhoa Rnasek Rnaset2 Rnf10 Rnf130 Rpl10a Rpl6 Rps10 Rps15 Rps19 Rps6 Rps8 Rpsa Rsad2 RT1-DMb S100a4 Sdhb Sec22b Selenof Septin5 Sf3b2 Sf3b3 Sh3bgrl3 Shmt2
Skap2 Slc40a1 Smap2 Smarcc1 Smim14 Snrnp27 Snrnp40 Snrpb Snw1 Snx3 Sod2 Son Sptlc1 Ssr2 Stmn1 Sypl1 Syvn1 Tacc3 Tagln2 Tbce Tceal8 Tcp1 Tfrc Timm13 Tln1
Tmed2 Tmem147 Tmem14c Tmem176a Tmem256 Tnfsf13 Trappc1 Tspan3 Tubb4b Tyrobp Uba2 Ube2b Ube2j2 Ubl3 Ubxn6 Uqcrh Urod Use1 Usp5 Vdac3 Vps25 Vps4a Vsir Wbp2 Wdr83os
Ybx3 Ypel3 Ywhah Zc3h15-ps3 Zfand6

Down-regulated or lower (295):
Cd53, Suox, Grm7, Serp1, Crmp1, Cyb561a3, Ostf1, Nnt, Adss2, Rpl29, Plat, Capn9, S100a9, Kti12, H1f0, Cnp, Smco4, Lig4, Pabir1, Ndufa3, Kcnn4, Ifit1, Map4k2, Chst10, Emc3,
Pcmtd2, Ubqln1, Nrbp1, Ccnl1, Ccr5, Ddx27, Brd2, Kel, S100b, Tmpo, Stx1b, Bach1, Jun, Acta2, Rheb, Alox15, Psme1, Smad5, Rbm39, Pcyt1a, Srrm1, Plac8, Rhoc, Git2, Pth2r,
Capn15, Baat, Dapk1, Grik5, Kat2b, Atp1b3, Cmpk2, Rai14, Fbxl5, Syk, Rpl23, C17h6orf62-ps1, Psmb3, Prf1, Nipsnap1, Puf60, Numb, Selenow, Atp1a3, Kmt2b, Tuba1b, Cdc42, Mki67, Grpr, Nptxr,
Dhrs1, Serpina3m, Cd48, Phospho1, Rhog, Mcpt1, Txnip, Dlgap5, Hmgb2, Trak2, Lig1, Gss, Ywhag, Myo9b, Pik3cd, Stk10, Adam10, Cdc25b, Wipf1, Dstn, Sert1, Ptpn7, Hrk, Top1, Rabl6,
Ccdc47, Msh2, Tprg1l, Nup153, Msl2, Ebf1, Ppm1f, Araf, Fam111a, Rab43, P2rx2, Ly6g6c, Gfra3, Ahdc1, Myo1g, Dek, Srgn, Ip6k1, Rcor1, Ibsp, Smox, Pcsk7, Rps20, RGD1564906, Ddx54,
Hal, Pkib, Furin, Pts, Chrna1, Tjap1, Btg2, Kansl1l, Sar1b, Srsf11, Nlgn2, Prdx2, Orm1, Tfg, Sptbn1, Dennd4b, Ppp1ca, Eif2s1, Ptprc, Degs1, Hnrnpa1, Lyz2, Kdelr2, Ccni, Hspa8,
Prelid1, Osbpl9, Prpsap2, Gphn, Zfx, Prr14, Mag, Pkd2, Cndp1, Sh2b1, Imp4, Vipr1, Pklr, Gsta2, Stradb, Thada, Slc6a18, Mbd3, Sirt7, Arhgap45, Xpo7, Faap24, Col1a1, Rpl39, Ppp2r1b,
Ankrd10, Pum1, Isca2, Ppp1cb, Psmd11, Rgr, Adra1b, Sub1, Rapsn, Creg1, Ceacam1, Hipk1, Ghdc, Fth1, Thpol1, Ndrg1, Khk, Bcas2, Rrm1, Vim, Hopx, LOC120102456, Mgat3, Clk3, Fnbp4,
Med25, Fmnl1, Gldc, Slc14a2, Adora1, Alox5ap, Cdv3l1, Arhgap8, Kcnt1, Cyp1b1, Ncln, Ucp2, Cotl1, Slk, Pgap6, Ogt, Prph, Mrps5, Mkrn1, Cdk19, Arhgdib, Sltm, Hemgn, Mmgt2, Baz1b,
Ubqln4, Tnf, Stk38, Rps17, Nedd4, Lbr, Akap4, Usp2, Clcn1, Cybc1, Slc16a1, Tat, Chd3, Abhd14b, RGD1561181, Nudt21, Ccna2, Arl5c, Lrrc41, Pnrc2, Abtb2, Lage3, Mgst1, Clk4, Slc14a1,
Tp53, Gda, Rsrc2, Notch2, Rps3a, Mat2b, Zfp36l2, Ctbp1, Mrfap1, Lcn2, Adra2b, Srsf5, Foxa3, Usp33, Hpn, Sparc, Tmed9, Ppp1cc, Pip5k1c, Dpf1, Tmcc2, Kmt5c, Prpf39, Ncoa3, Lrg1,
Cbfb, Pan3, Zfp787, Calm2, Nfkb1, Cd36, Cmtm7, Dusp2, Pcna, Tnfsf12, Rraga, Rps11, Map2k5, Rpl10, Slc4a1, Gatad2b, Tpt1, LOC685548, Dynll1, Slpi
